Increased resistance to virus in Huh-7.5.1, Virus: Hepatitis C Virus JFH1 0.3 MOI
Homo sapiens, BioGRID ORCS

The authors focused downstream analysis on the 30 most enriched genes from the screen

Cells: Huh-7.5.1 (Huh-7 Cell)
Setup: Virus Exposure, 16 Days, Virus: Hepatitis C Virus JFH1 0.3 MOI
Phenotype: response to virus
Library: GECKO v2 (CRISPRn, knockout, Cas9)
Format: Pool, positive selection
Genes scored: 21679
Analysis: RIGER
Hit criterion: Score.1 (RIGER score) > 1.27
Study: Marceau CD (2016), PMID 27383987

Hits (30):
- CLDN1 (claudin 1): RIGER score 4.07
- ELAVL1 (ELAV like RNA binding protein 1): RIGER score 3.89
- CD81 (CD81 molecule): RIGER score 3.75
- OCLN (occludin): RIGER score 3.75
- PPIA (peptidylprolyl isomerase A): RIGER score 3.69
- SRRD (SRR1 domain containing): RIGER score 3.11
- FLAD1 (flavin adenine dinucleotide synthetase 1): RIGER score 3.01
- RFK (riboflavin kinase): RIGER score 2.97
- MIR3591 (microRNA 3591): RIGER score 2.84
- MIR122 (microRNA 122): RIGER score 2.83
- ZEB1 (zinc finger E-box binding homeobox 1): RIGER score 2.61
- ANKRD49 (ankyrin repeat domain 49): RIGER score 2.55
- SGMS1 (sphingomyelin synthase 1): RIGER score 2.16
- TRIM26 (tripartite motif containing 26): RIGER score 1.83
- TECR (trans-2,3-enoyl-CoA reductase): RIGER score 1.75
- CHD7 (chromodomain helicase DNA binding protein 7): RIGER score 1.64
- FKBPL (FKBP prolyl isomerase like): RIGER score 1.55
- SND1 (staphylococcal nuclease and tudor domain containing 1): RIGER score 1.54
- DGCR8 (DGCR8 microprocessor complex subunit): RIGER score 1.48
- BAMBI (BMP and activin membrane bound inhibitor): RIGER score 1.43
- TUSC3 (tumor suppressor candidate 3): RIGER score 1.36
- MIR1265 (microRNA 1265): RIGER score 1.34
- DNAJC22 (DnaJ heat shock protein family (Hsp40) member C22): RIGER score 1.31
- TMEM248 (transmembrane protein 248): RIGER score 1.3
- MSRB2 (methionine sulfoxide reductase B2): RIGER score 1.3
- CBFB (core-binding factor subunit beta): RIGER score 1.3
- TOR3A (torsin family 3 member A): RIGER score 1.28
- LYZL2 (lysozyme like 2): RIGER score 1.27
- CALML3 (calmodulin like 3): RIGER score 1.27
- CHD1 (chromodomain helicase DNA binding protein 1): RIGER score 1.27
